Organism: Homo sapiens
Source: Enrichr library LINCS L1000 Chem Pert
Set type: genes differentially expressed after treatment with a drug or compound
Resource: https://clue.io/

Up-regulated or higher (53):
AAMDC ABCG1 AMDHD2 APPBP2 CCDC92 CDKN1A CFD CLEC2B CLGN CLNS1A CPT1A CTSA CYP1A1 DDIT4 DDX42 DUSP1 ERAP1 GRN H2AC25 H2AC6 KCTD12 LDOC1 MAP1B MDK MVP
MX2 NDRG1 NEU1 NFKBIA NPTX2 NRP1 OPTN PECAM1 PIK3IP1 PLIN2 PLSCR3 RAB29 RBM3 RHOB RHOQ SNHG32 SPATA20 SQSTM1 SRPX TBC1D9 TBX3 TPP1 TRIM8 VAT1 VTCN1
WFDC2 XIST YPEL5

Down-regulated or lower (50):
AGT, ANP32A, ANP32E, ASPN, AURKA, BIRC5, CCL4, CCNB2, CCNF, CDC20, CDK1, CHIC2, CKB, DIPK1A, EGR2, EGR3, ESPL1, FABP7, GINS2, GPM6B, ITM2A, KCNK1, LUM, MAPKAPK5, MYBL1,
MYBPC1, NPY, NUSAP1, PDE4DIP, PDLIM1, PIH1D1, PLK1, PRG2, PRTN3, PTTG1, PXMP2, RFC5, RPS4Y1, S100A9, SERPINA1, SUZ12, TMEM158, TNFAIP6, TOP2A, TPD52L1, UBE2S, VCAN, VEGFA, VGLL4, YKT6

Set: LJP009 MCF7 24H-KIN001-265-10
